Organism: Homo sapiens
Source: Enrichr library LINCS L1000 Chem Pert
Set type: genes differentially expressed after treatment with a drug or compound
Resource: https://clue.io/

Up-regulated or higher (163):
AASS ACTG1 ADH5 ADRA2A ADRA2B AGK AGO2 AHNAK AKR1B1 ALDH3A1 ALDH3A2 ALDOB AMZ2 ANKRA2 ANKRD12 AP1M2 AP2S1 APBA1 APOE ARHGAP28 ARHGEF15 ARHGEF3 ARID5B ARRB2 ASRGL1
ASXL2 ATG9A ATP11A ATP2C1 ATP6V1C1 BAIAP2L2 BAP1 BCL10 BCR BOP1 BSPRY BTG3 C11ORF48 C1orf35 C5 CACNG5 CAPG CAPZA2 CASP6 CBL CCDC106 CCHCR1 CCKAR CCL25 CCR9
CD244 CD44 CD81 CDC40 CDC45 CDHR1 CENPI CEP76 CHMP1B CLDN7 CLN3 CNPY2 CNTN1 COL1A1 COQ8A CRBN CREB1 CREB3L1 CTBP1 CYLD DCLK1 DDX18 DDX28 DERA DICER1
DLEC1 DNASE1L1 DYRK1B EDEM3 ELAVL1 EML3 EML4 ENDOU EP300 EPOR ERLIN1 ESR1 FAM149B1 FBL FDFT1 FN1 FOXC2 FSCN1 GABRB3 GAS2 GLUL GTF2H2B GZMA HDC HEG1
HEMK1 HIGD1B HLF HNF4G HNRNPAB HOMER2 HOXA11 HSP90B1 HSPH1 INTS3 ITPR1 JPT2 KIF2C KLHL21 LAP3 LOXL1 LOXL3 LYRM1 MAIP1 MAPKAPK5-AS1 MELK MLN MNAT1 MPC2 MPIG6B
MYO1F NFATC3 NOTCH1 NREP NUP214 NUSAP1 PDIA3 PGRMC1 PHGDH PKP3 PMM2 POLE2 PTK2B RAB11B RAC2 RAP1GAP RBM15B RBMX REG1CP RHOV SH3BP5 SLC14A2 SORBS3 SOX11 SPACA9
SYK SYNGR3 SZRD1 TCP10L3 TLCD3A TMEM258 TRAPPC11 UBE2C UBQLN2 VAV3 VWA7 XPNPEP2 YJU2

Down-regulated or lower (65):
- JMJD6 (jumonji domain containing 6, arginine demethylase and lysine hydroxylase)
- STAT5B (signal transducer and activator of transcription 5B)
- KIAA0509
- PLCB3 (phospholipase C beta 3)
- FAR2 (fatty acyl-CoA reductase 2)
- ALDOA (aldolase, fructose-bisphosphate A)
- ARL6IP4 (ARF like GTPase 6 interacting protein 4)
- PIK3R4 (phosphoinositide-3-kinase regulatory subunit 4)
- ATP8B2 (ATPase phospholipid transporting 8B2)
- DYRK1B (dual specificity tyrosine phosphorylation regulated kinase 1B)
- PRMT8 (protein arginine methyltransferase 8)
- CCKBR (cholecystokinin B receptor)
- DOCK9 (dedicator of cytokinesis 9)
- EGFR (epidermal growth factor receptor)
- CPSF7 (cleavage and polyadenylation specific factor 7)
- LRRC15 (leucine rich repeat containing 15)
- PRR16 (proline rich 16)
- HROB (homologous recombination factor with OB-fold)
- CRB1 (crumbs cell polarity complex component 1)
- L1CAM (L1 cell adhesion molecule)
- KIFBP (kinesin family binding protein)
- KIR3DL1 (killer cell immunoglobulin like receptor, three Ig domains and long cytoplasmic tail 1)
- FOXK2 (forkhead box K2)
- ITGBL1 (integrin subunit beta like 1)
- CTTN (cortactin)
- TP53BP1 (tumor protein p53 binding protein 1)
- LGR4 (leucine rich repeat containing G protein-coupled receptor 4)
- SMNDC1 (survival motor neuron domain containing 1)
- CADM4 (cell adhesion molecule 4)
- CCZ1 (CCZ1 vacuolar protein trafficking and biogenesis associated)
- ACTB (actin beta)
- NUS1P3 (NUS1 pseudogene 3)
- NRXN2 (neurexin 2)
- DYRK4 (dual specificity tyrosine phosphorylation regulated kinase 4)
- BAIAP3 (BAI1 associated protein 3)
- OXCT1 (3-oxoacid CoA-transferase 1)
- TMT1A (thiol methyltransferase 1A)
- MAPK14 (mitogen-activated protein kinase 14)
- IREB2 (iron responsive element binding protein 2)
- RPN1 (ribophorin I)
- PSMD10 (proteasome 26S subunit, non-ATPase 10)
- OPRM1 (opioid receptor mu 1)
- GPAA1 (glycosylphosphatidylinositol anchor attachment 1)
- NRIP3 (nuclear receptor interacting protein 3)
- GFPT1 (glutamine--fructose-6-phosphate transaminase 1)
- RECK (reversion inducing cysteine rich protein with kazal motifs)
- HIF1AN (hypoxia inducible factor 1 subunit alpha inhibitor)
- IDH1 (isocitrate dehydrogenase (NADP(+)) 1)
- ALG6 (ALG6 alpha-1,3-glucosyltransferase)
- SLC22A17 (solute carrier family 22 member 17)
- YRDC (yrdC N6-threonylcarbamoyltransferase domain containing)
- DUSP7 (dual specificity phosphatase 7)
- AURKA (aurora kinase A)
- HDAC6 (histone deacetylase 6)
- SLC26A1 (solute carrier family 26 member 1)
- CA4 (carbonic anhydrase 4)
- SKIC2 (SKI2 subunit of superkiller complex)
- ITPR1 (inositol 1,4,5-trisphosphate receptor type 1)
- ADAMTS8 (ADAM metallopeptidase with thrombospondin type 1 motif 8)
- SPAG7 (sperm associated antigen 7)
- IDH3G (isocitrate dehydrogenase (NAD(+)) 3 non-catalytic subunit gamma)
- LAMB4 (laminin subunit beta 4)
- PPAT (phosphoribosyl pyrophosphate amidotransferase)
- IRF5 (interferon regulatory factor 5)
- NUBP2 (NUBP iron-sulfur cluster assembly factor 2, cytosolic)

Gene set: CPC010 HT29 6H-BRD-A68065211-10.0
